Organism: Homo sapiens
Source: Harmonizome dataset CM4AI KOLF21J CRISPRi Gene Perturbation Atlas
Set type: gene perturbation
Association: gene-gene perturbation associations by differential expression of gene A following perturbation of gene B
Measurement: gene expression by RNA-seq

Increased expression (261):
TMPRSS11F, BMP8B, SSTR5, TNFSF10, GPR22, TAL2, SPINT3, SLC39A4, SLC39A2, FAM221B, STRA8, UBE2U, CCL5, SKOR2, STKLD1, NYAP2, TXLNB, SLC6A1, FGD2, CDH5, IYD, IL22RA1, RASA4B, SH2D7, SKOR1,
GADL1, SPP2, OIT3, ITIH6, SPON2, RTP4, SGCA, ERAP2, HRG, TWIST1, FXYD2, WFDC11, PSD2, CSNK2A3, LDHC, CD68, TRIM42, TREML1, PCDHB9, AVP, PRDM12, VCX, CPLX4, GYS1, OR2B11,
AIPL1, CD34, SIX6, CIROZ, TRPC7, CXCL13, MYZAP, PIRT, SPATA22, GCSAM, DYNLRB2, GATA1, GATA4, MROH5, HAL, PNLIPRP1, GPR33, INSYN1, H4C15, GREP1, SMIM31, ACP4, TRARG1, CBLIF, HTD2,
KY, ROPN1L, AVPR1B, TAS1R2, OOSP1, AWAT1, TLR6, CSNK2A2IP, MEOX1, TNFSF13B, OASL, OR2A7, RGS9BP, PVRIG, SCARA5, P2RY2, MYH15, SLC45A2, CAPN8, SAA1, RGS21, TSPO2, S100G, SPDYC, MYOT,
C1QTNF1, ESR1, SLC9A3, APOBEC1, MYT1L, CER1, NT5C1A, DAW1, UBXN10, EXTL1, RGS8, OXGR1, LYPD5, CH25H, ALDH3A1, TMEM132D, EFCC1, LY6G6D, GP1BB, MORC1, DCAF12L2, KRT17, CHRFAM7A, FATE1, SDS,
DRD5, FIBIN, COX6A2, ZNF596, PSKH2, CPA2, SLC11A1, ITGB7, IL21R, CYP2A6, SMIM23, SLC4A1, ARR3, BTNL8, FOXC2, RBM20, B4GALNT2, CITED1, SLITRK6, ITGA8, TRPM8, CD8A, PTCRA, STRC, PHACTR3,
LRRC31, PSMA8, ST18, MAGEC3, ITPKA, OR52N2, DMRTB1, PPP1R3G, MMP13, WBP2NL, CXorf58, TBC1D21, PRAM1, NPC1L1, ADIRF, SLC36A2, CARNS1, KCNA5, RAD9B, ACSS1, PIK3C2G, ARHGAP40, OR4M2, ESPNL, TRAF1,
MESP2, RPS28, MEAF6, SPTLC2, F3, RPL23, SMU1, RHBDL2, TJP2, P2RX5, ECT2, VBP1, TSPAN10, COPS3, RRN3, MUSTN1, CFAP100, TEKT3, S1PR5, THAP10, GIP, ARHGAP9, BAIAP3, TAS2R31, ZNF404,
SLC17A8, MST1, MPLKIP, LARP4B, TTC12, PLSCR3, MRPL51, KCNE4, GEMIN8, ACAT1, HMGA1, SLC43A3, TVP23C, PRR13, KIAA0753, KRT10, MRPS30, SERINC2, CTNNB1, SKIC3, SEPTIN6, GIGYF1, MTRR, CCNE2, CEND1,
PDE4C, PFN1, CHMP3, ZNF700, ZNF354B, PHF7, QRICH1, DEFB114, SMG1, SLC25A6, TSR1, BACE2, TCTN3, STC1, NSD3, CCR5AS, UCK2, ATOSA, ASXL2, PCNP, MATCAP1, ORC2, VSTM5, HEY1, NKAIN3,
SSR4, CST3, KCNH6, SLC10A7, ELOB, NOL8, RPS15A, DDX56, SASH1, MCF2L2, HNRNPDL

Decreased expression (129):
- CCDC62 (coiled-coil domain containing 62)
- CRYBB1 (crystallin beta B1)
- MAP2K5-DT (MAP2K5 divergent transcript)
- SNAP25 (synaptosome associated protein 25)
- SYCP3 (synaptonemal complex protein 3)
- C1orf87 (chromosome 1 open reading frame 87)
- ALDH1A1 (aldehyde dehydrogenase 1 family member A1)
- PCDH10 (protocadherin 10)
- MRPL23 (mitochondrial ribosomal protein L23)
- DGKA (diacylglycerol kinase alpha)
- SGCZ (sarcoglycan zeta)
- BDKRB2 (bradykinin receptor B2)
- LYSMD4 (LysM domain containing 4)
- PRDM7 (PR/SET domain 7)
- MGAM (maltase-glucoamylase)
- NDP (norrin cystine knot growth factor NDP)
- ALX1 (ALX homeobox 1)
- VPREB3 (V-set pre-B cell surrogate light chain 3)
- ZFP57 (ZFP57 zinc finger protein)
- DDTL (D-dopachrome tautomerase like)
- ZBBX (zinc finger B-box domain containing)
- HNF4A (hepatocyte nuclear factor 4 alpha)
- LRRC56 (leucine rich repeat containing 56)
- ZNF225 (zinc finger protein 225)
- DNAH8 (dynein axonemal heavy chain 8)
- OR8D4 (olfactory receptor family 8 subfamily D member 4)
- SLC34A2 (solute carrier family 34 member 2)
- PRR19 (proline rich 19)
- RNF222 (ring finger protein 222)
- NCR3LG1 (natural killer cell cytotoxicity receptor 3 ligand 1)
- CAVIN4 (caveolae associated protein 4)
- KCTD21 (potassium channel tetramerization domain containing 21)
- TAMALIN (trafficking regulator and scaffold protein tamalin)
- SERPINA5 (serpin family A member 5)
- CD164L2 (CD164 molecule like 2)
- ACP7 (acid phosphatase 7, tartrate resistant (putative))
- BHLHE40 (basic helix-loop-helix family member e40)
- AMH (anti-Mullerian hormone)
- SLC15A5 (solute carrier family 15 member 5)
- CPZ (carboxypeptidase Z)
- ATP8B3 (ATPase phospholipid transporting 8B3)
- AIFM3 (AIF family member 3)
- HGF (hepatocyte growth factor)
- FNDC1 (fibronectin type III domain containing 1)
- IGFBP7 (insulin like growth factor binding protein 7)
- DNAAF19 (dynein axonemal assembly factor 19)
- CST1 (cystatin SN)
- ERN2 (endoplasmic reticulum to nucleus signaling 2)
- TNFRSF11B (TNF receptor superfamily member 11b)
- FAM110D (family with sequence similarity 110 member D)
- CMC1 (C-X9-C motif containing 1)
- MADCAM1 (mucosal vascular addressin cell adhesion molecule 1)
- OXLD1 (oxidoreductase like domain containing 1)
- SLC22A17 (solute carrier family 22 member 17)
- FAM163B (family with sequence similarity 163 member B)
- CCDC51 (coiled-coil domain containing 51)
- PDGFRB (platelet derived growth factor receptor beta)
- EIF4EBP3 (eukaryotic translation initiation factor 4E binding protein 3)
- RIPOR1 (RHO family interacting cell polarization regulator 1)
- USP2 (ubiquitin specific peptidase 2)
- CILP2 (cartilage intermediate layer protein 2)
- PIM3 (Pim-3 proto-oncogene, serine/threonine kinase)
- PPFIA3 (PPFI scaffold protein A3)
- C8orf88 (chromosome 8 open reading frame 88)
- RNF169 (ring finger protein 169)
- WDR47 (WD repeat domain 47)
- KLHL8 (kelch like family member 8)
- GPRASP1 (G protein-coupled receptor associated sorting protein 1)
- ZNF625 (zinc finger protein 625)
- GRINA (glutamate ionotropic receptor NMDA type subunit associated protein 1)
- RNF126 (ring finger protein 126)
- RSF1 (remodeling and spacing factor 1)
- KCNJ3 (potassium inwardly rectifying channel subfamily J member 3)
- RIN3 (Ras and Rab interactor 3)
- SLC35G2 (solute carrier family 35 member G2)
- SNAP29 (synaptosome associated protein 29)
- TCEAL1 (transcription elongation factor A like 1)
- ANK3 (ankyrin 3)
- BRSK2 (BR serine/threonine kinase 2)
- POLRMT (RNA polymerase mitochondrial)
- DCAF10 (DDB1 and CUL4 associated factor 10)
- RAB11FIP4 (RAB11 family interacting protein 4)
- CCDC86 (coiled-coil domain containing 86)
- PTPN13 (protein tyrosine phosphatase non-receptor type 13)
- ERAP1 (endoplasmic reticulum aminopeptidase 1)
- SHISA9 (shisa family member 9)
- PPP1R12B (protein phosphatase 1 regulatory subunit 12B)
- PPM1L (protein phosphatase, Mg2+/Mn2+ dependent 1L)
- MUC3A (mucin 3A, cell surface associated)
- CEP162 (centrosomal protein 162)
- DHX58 (DExH-box helicase 58)
- CASP7 (caspase 7)
- DCUN1D4 (defective in cullin neddylation 1 domain containing 4)
- SCN11A (sodium voltage-gated channel alpha subunit 11)
- CPLANE1 (ciliogenesis and planar polarity effector complex subunit 1)
- CGRRF1 (cell growth regulator with ring finger domain 1)
- DYNC1H1 (dynein cytoplasmic 1 heavy chain 1)
- LAMA4 (laminin subunit alpha 4)
- SMCO2 (single-pass membrane protein with coiled-coil domains 2)
- SHQ1 (SHQ1, H/ACA ribonucleoprotein assembly factor)
- LRTM1 (leucine rich repeat transmembrane protein 1)
- SVIP (small VCP interacting protein)
- GALNT2 (polypeptide N-acetylgalactosaminyltransferase 2)
- MAP1B (microtubule associated protein 1B)
- PRELID2 (PRELI domain containing 2)
- SPTLC1 (serine palmitoyltransferase long chain base subunit 1)
- UBE2A (ubiquitin conjugating enzyme E2 A)
- CEP72 (centrosomal protein 72)
- SLCO2A1 (solute carrier organic anion transporter family member 2A1)
- AKAP5 (A-kinase anchoring protein 5)
- IPO5 (importin 5)
- BEST1 (bestrophin 1)
- SPINK2 (serine peptidase inhibitor Kazal type 2)
- SPMIP4 (sperm microtubule inner protein 4)
- SLC14A1 (solute carrier family 14 member 1 (Kidd blood group))
- PRRC2B (proline rich coiled-coil 2B)
- PLEKHB2 (pleckstrin homology domain containing B2)
- MAP10 (microtubule associated protein 10)
- EEF2 (eukaryotic translation elongation factor 2)
- PPP6R2 (protein phosphatase 6 regulatory subunit 2)
- SMYD4 (SET and MYND domain containing 4)
- SAXO6 (stabilizer of axonemal microtubules 6)
- TAGLN3 (transgelin 3)
- SLC25A29 (solute carrier family 25 member 29)
- PTDSS1 (phosphatidylserine synthase 1)
- TOP2B (DNA topoisomerase II beta)
- PPFIBP1 (PPFIB scaffold protein 1)
- CDO1 (cysteine dioxygenase type 1)
- TENM1 (teneurin transmembrane protein 1)

Set: LHX4
LIM homeobox 4. This gene encodes a member of a large protein family which contains the LIM domain, a unique cysteine-rich zinc-binding domain. The encoded protein is a transcription factor involved in the control of differentiation and development of the pituitary gland. Mutations in this gene cause combined pituitary hormone deficiency 4. [provided by RefSeq, Dec 2010] (NCBI Entrez Gene Database, 89884)
